FOXP1 KD HUMAN GSE51382 CREEDSID GENE 2764 DOWN
Homo sapiens, ChEA3 benchmark signatures

Content: genes that go down after a single transcription factor is knocked out, knocked down or overexpressed (GEO study)

Genes (311):
ABLIM1, ABRACL, ACTB, ACTG1, AHCY, AHSA1, ALDOA, ALOX5AP, ALYREF, ANP32A, APEX1, ARHGDIB, ARPC3, ATOX1, ATP5F1E, ATP5MC1, ATP5MC3, ATP5ME, ATP5MF, ATP5MG, ATP5MK, ATP5PB, ATP5PD, ATP5PF, ATP6V0B,
BLCAP, BOLA2, BOLA3, BRD2, BRI3BP, BZW2, C1QBP, CAP1, CBX3, CCDC167, CCT3, CD19, CD52, CD79B, CD81, CDK4, CFL1, CHCHD1, CHCHD10, CHD4, CHORDC1, CISD1, COMMD8, COPS5, CORO1A,
COTL1, COX5A, COX6A1, COX6B1, COX6C, COX7B, COX7C, COXFA4, CS, CSK, CTSZ, CUTA, CYB561A3, CYBA, CYC1, DANCR, DAZAP1, DCTPP1, DDB1, DDX18, DDX21, DDX39A, DEF8, DPM1, DUT,
DYNLL1, EBNA1BP2, EBPL, EEF2, EI24, EIF3B, EIF3CL, EIF4A1, EIF4G1, EIF4H, EIF5, EIF5A, ELOC, ENO1, FABP5, FAM162A, FAM216A, FKBP11, FTH1P5, GAR1, GCSHP5, GNAS, GOT2, GPI, GRHPR,
GSTP1, GTF3C6, HDGF, HLA-A, HLA-B, HLA-C, HLA-DMA, HLA-DMB, HLA-DQA1, HLA-DRA, HLA-DRB1, HLA-DRB3, HNRNPL, HSP90AA1, HSP90AB1, HSP90B1, HSPA1B, HSPA8, HSPE1, ID3, IFI30, IGK, IGKC, IGLV1-44, ITPA,
JTB, KGD4, KPNB1, LAMTOR1, LAMTOR5, LASP1, LCP1, LMNB1, LSM5, LSM6, LSM7, LY86, MARCKSL1, MCM2, MCM3, MCM5, MCM7, MDH2, MICOS10, MIF, MIR1244-3, MIX23, MKNK2, MLEC, MORF4,
MRPL18, MRPL34, MRPL36, MRPS21, MRPS24, MRPS28, MRPS34, MSN, MTHFD1, MYBL2, NAA38, NAT10, NCF1, NCF1C, NDUFA1, NDUFA11, NDUFA13, NDUFA3, NDUFAB1, NDUFAF4, NDUFB10, NDUFB2, NDUFB3, NDUFB5, NDUFC1,
NDUFS5, NDUFS6, NELFCD, NHP2, NME1, NPM3, NSA2, NT5C3A, NUCLEOLIN, NUTF2, OAZ1, OSTC, P2RY8, P4HB, PARK7, PARP1, PCBP1, PCNA, PDCD10, PDIA3, PFN1, PGAM1, PHB1, PHB2, PLEKHF2,
POLE3, POLR2E, POLR2L, POM121C, POP5, PPA1, PPIB, PPIF, PPP1CA, PPP3R1, PRDX1, PRDX4, PRELID1, PRMT5, PRPF8, PRR13, PSAP, PSMA1, PSMA6, PSMA7, PSMB1, PSMB10, PSMB6, PSMD3, PSME2,
PTBP1, PTDSS1, PTMA, PTPRCAP, QARS, RABAC1, RBM3, RBM38, RBX1, RCC1, RFK, ROMO1, RPF2, RPL22L1, RPL26L1, RPL36AL, RPL39, RPL6, RPL7L1, RPN2, RPS13, RPS2, RPS21, RPS8, SASH3,
SDHD, SERBP1, SERF2, SF3B5, SLC7A5, SLIRP, SMG1P5, SNHG17, SNRNP40, SNRPA1, SNRPB, SNRPE, SNRPF, SPCS1, SRM, SRP19, SRSF9, SSB, SSR4, SSRP1, SUMO2, SYNGR2, SYPL1, TAGLN2, TCL1A,
TIMM10, TIMM8B, TKT, TLR10, TMA7, TMEM126A, TMEM258, TMSB4X, TNPO3, TOMM6, TOMM7, TOP1, TPI1, TPRKB, TRIAP1, TUBB, TUBB3, TUBB4B, TUFM, TXNDC5, UBE2S, UBL5, UHRF1, UQCR10, UQCR11,
UQCRC1, UQCRFS1, UQCRH, UQCRQ, USP10, VAMP8, VPREB3, YBX1, YWHAB, ZNF593, ZNG1A
